Set: cefamandole-3436
Species: Homo sapiens
Database: Harmonizome dataset CMAP Signatures of Differentially Expressed Genes for Small Molecules
Set type: small molecule perturbation
Association: gene-small molecule associations by differential expression of gene following small molecule perturbation
Measurement: gene expression by microarray

Increased expression (99):
ADAMTS13 ADAP1 AKAP8L AKR1C1 APC ARHGAP1 ARHGEF11 ARVCF BPGM CCNO CD200 CD79A CDK20 CFLAR CHKB CLN8 CLTA CNNM1 CRYBB2P1 CSF1 CYP2B7P DCAF8 E2F4 EML2 EXTL3
FGFR4 FLOT2 FRMD4B GLYR1 GREB1L GSTCD GYG2 H1-3 H2AX HIVEP2 HLA-C HLA-DQB1 HNRNPU HOMER3 IDI2-AS1 INCENP ITM2C KANSL1L KITLG KLHL22 LARS2 LDLRAD4 LMNB1 LTBP4 LUZP1
LYPD1 MAP2K2 MAPK8 MCM3AP MFAP2 MICAL1 MTA2 MTMR1 MUC1 MYL10 NF2 NRF1 OAS2 PCDHA9 PCM1 PDE3B PDGFB PLCB1 PLCB3 PLCG1 PLEC PLEKHA2 PLLP PPIL2 PRKAR1B
PSD4 PTPRE RCAN1 RIF1 RND2 RNF6 RPL7 RUNX1 SEMA3F SEMA6A SERPINA1 SLC35D1 SRCAP TCP11L1 TET3 THNSL2 TK2 TMEM209 TNK1 TNPO2 TRPC1 UCN WDFY3 WDR55

Decreased expression (96):
POTEKP, BAP1, SLC12A8, ZNF480, JMJD4, MC1R, FLT4, EFNA3, RFNG, MAFB, ZC3H3, PDP1, B9D2, KLC2, ZDHHC11, LRCH3, EPPK1, WDR4, CPSF7, CDK3, FAM114A1, NDST2, RASAL1, SKIC2, ZNF189,
SLC47A1, PHLPP1, CTSK, WDR25, BCORL1, SOWAHC, ZNF652, RCOR3, ASPHD1, SLC2A6, SMPD2, SLC12A9, PIP5K1C, TSPYL2, VPS11, ABHD17B, TRIM5, ZNF532, NUBPL, SEMA4A, CALCOCO1, MAGI1, HIRA, ZSCAN2, IMPACT,
GTF3C5, AFF4, THRAP3, NIPAL2, SEMA4D, PNRC1, FGF23, SLC41A3, TM6SF1, CWC25, CHRM3, TAGLN, RPAP1, PCDHB3, B4GALT2, BCKDHB, ACADSB, ZNF74, CCP110, PARP16, POMZP3, P3H1, GPX2, CHST10, RNF126P1,
PLA2G3, OGDH, FOXRED2, DHX57, MAP3K6, CYP1A1, PARP12, DYRK3, ROM1, DVL1, KIAA0319L, ATP8B2, CNKSR1, HGSNAT, ZNF623, TSPAN5, WDR91, CRLF1, CEP170B, NT5DC3, RPH3AL
